# Cd107Alow Cd107Ahigh Isolated Adipose GSE148519 1

Organism: Homo sapiens
Source: Enrichr library RNAseq Automatic GEO Signatures Human
Set type: genes differentially expressed between conditions of a GEO RNA-seq study

Up-regulated or higher (250):
ADH1B ADM ADRB1 AGTR1 ANKRD40 ANXA1 AP3S1 APOD ARHGAP12 ARL2BP ARL6IP1 ARPC1A ASPN ATF2 ATF4 BHLHE40 BTG3 C11orf96 C6orf62 CACHD1 CALM1 CALM2 CALU CANX CAPN12
CAPZA2 CAST CAV1 CCN2 CCND2 CCNL1 CDK2AP1 CFAP97 CFD CHIC2 CHL1 CHMP1B CNN3 COL15A1 COLEC12 COQ10B COX16 CPEB2 CPNE3 CSNK1G3 CTHRC1 CXCL12 CXCL14 CXCL2 CYP26B1
DDX3X DDX5 DENND6A DNAJA1 DNAJB6 DUSP1 EAPP EBF1 EIF4A2 EMP1 ERH ERRFI1 F3 FABP5 FAM162B FBLN5 FEM1C FIBIN FKBP7 FMO2 FOS FOSL2 FUT8 G3BP1 GAS1
GET1 GJA1 GLB1L3 GLS GLUD1 GLUL GNA11 GPC3 GPNMB GSN GTF2IRD2B H2AZ1 HERPUD1 HNRNPH1 HNRNPK HNRNPU HSPH1 ICAM1 ID2 IER5 IFNGR1 IFRD1 IL33 IL6 INSIG1
IRF2BP2 ITM2A ITM2B KBTBD7 KDELR2 KDM3B KLF4 KLF6 KLF9 KLHL15 LAMP1 LBH LDB2 LEPR LRRC75A LUM LYRM1 MAFB MAT2A MCM3 MGP MGST1 MMP2 MORF4L2 MRPS6
MTND1P23 MYC MYLIP NAMPT NAP1L1 NDFIP1 NDN NET1 NFKBIA NFKBIZ NOVA1 NPEPPS NPM1 NTRK2 OAT OTUD1 P4HA1 PCDH18 PCF11 PDGFRL PDK4 PDLIM3 PFKFB3 PLIN2 PNRC2
PPP1R15B PPP2R1B PRDX1 PRDX6 PRICKLE1 PSPC1 PTGS2 RANBP1 RAP2A RDH10 RERGL RGS2 RHOB RHOBTB3 RNF103 RNF149 RNPS1 RPL10A RPL21 RPL23A RPL30 RPL36A RPL37A RPL38 RPL39
RPL7A RPLP0 RPS12 RPS16 RPS2 RPS20 RPS21 RPS23 RPS27A RPS29 RPS3A RPS4X RSL24D1 RTN3 SAP18 SAT1 SDCBP SELENOP SELENOT SGK1 SIAH1 SIK1 SIRT1 SKI SLC15A4
SLC16A1 SLC19A2 SLC20A1 SLC2A3 SMARCA5 SMPDL3A SNAPIN SP3 SPRY2 SRF SRPX SRSF1 SRSF2 SRSF3 SUB1 SVEP1 SYNC TAF7 TBC1D4 TENT4B TGIF1 THBS2 TLNRD1 TMBIM4 TMEM230
TMEM59 TMEM64 TNFAIP6 TOPORS TRA2A TSPAN3 TUSC1 TXNIP UAP1 UGCG UGDH VAPA VDAC1 WDR1 WSB1 YPEL5 YTHDC1 YWHAH YWHAQ YWHAZ ZBTB10 ZBTB44 ZFAND5 ZFP36L2 ZNF217

Down-regulated or lower (250):
ABCC9, ABO, AC010970.2, AC079753.4, AC092933.4, ACIN1, ACKR2, ACTN4, ADAMTS4, ADAP1, ADGRF2P, ADGRF5, ADIPOQ, AGO2, AHDC1, AHNAK, AHNAK2, ALPK1, ANAPC7, ANK3, ANKRD12, ANKRD54, AP000769.1, ARL10, ARPC3,
ATXN3, AXL, B3GNT5, BBS5, BORCS8, BTBD19, BTNL9, C1QTNF1, CA5A, CACNA1D, CALR, CARD10, CCDC80, CD248, CD300E, CD68, CDH8, CDK11B, CFAP54, CFAP70, CHD3, CNOT12, COL1A1, CPNE1, CSMD1,
CSTPP1, CYP3A5, DDX46, DLGAP4, DPPA4, EHD2, EIF5B, EPB41L2, EYA3, FAM120C, FBXL18, FBXL20, FCN1, FLRT2, FTL, FTO, GABRA2, GABRB3, GABRP, GDPGP1, GLIPR2, GMFB, GNRHR2, GOLGA6L5P, GPC2,
GPR85, GPRC5A, GRM2, GSG1L, GSTO2, HERC2P8, HHIP, HHLA1, HIRIP3, HLA-F, HLA-V, HMGN5, HNRNPA1P54, HNRNPH3, HOXB13, HSPG2, IFT54, IFT81, IGF2, IGFN1, IGHVII-30-43, IGSF9, ITGA11, ITSN1, KCNJ2,
KCNJ6, KCNK6, KDELR1, KIAA0513, KIAA1328, KLLN, KRT26, KYNU, LGI4, LMOD1, LMOD3, LPAL2, LPAR4, LRP1, LRRK1, LSAMP, LSM12, LST1, LTBP3, LTBR, LUC7L3, MCF2L2, MECOM, METTL21A, MGAT4C,
MICAL3, MMP14, MROH7, MSN, MTND2P28, MTRNR2L8, MUC3A, MUC6, MYLK3, NAV3, NBPF1, NCALD, NDP, NEXN, NF1, NFIC, NIPSNAP1, NOPCHAP1, NRN1, NUPR1, OPHN1, OXA1L, P4HA2, PABPN1, PARP11,
PBX2, PCDHA4, PCDHGA10, PCLAF, PCSK5, PCSK7, PCYT1B, PDE10A, PDGFRB, PDP2, PEAR1, PECAM1, PGPEP1, PHLDB1, PIP5K1A, PIPSL, PLCXD3, PLEKHA4, PLOD1, PODN, POLR2A, POSTN, POU2AF1, PPFIA1, PPIAL4G,
PPIG, PPP1R15A, PRG4, PRPF38B, PRRC2C, PSG2, PTMS, PTPRZ1, RAB13, RBM47, RGS1, RIPOR1, RNFT2, RP11-217O12.1, RP11-38O23.4, RP11-814E24.1, RP4-569D19.5, RPLP0P2, RPS11, S1PR2, SAMHD1, SCARA3, SCGB3A2, SCLY, SDC3,
SDC4, SEPTIN7P2, SERPING1, SHANK1, SIX2, SLC35E3, SLC4A5, SLITRK4, SNX27, SOCS3, SPACA6, SRGN, SRRM2, SRRM4, SSC5D, SSTR2, STK10, SUPT6H, SURF4, TAF15, TARM1, TCAF1, TCEAL4, TCF21, TCIM,
TCOF1, TGFB3, THBS4, TLCD2, TMPRSS4, TNC, TNR, TNXB, TPM4, TRIOBP, TTC7B, TXLNA, XKR4, Z97634.3, ZBTB7A, ZBTB8A, ZC3H11D, ZNF19, ZNF268, ZNF302, ZNF585B, ZNF66, ZNF703, ZNF785, ZPR1

Study: GSE148519
